Organism: Homo sapiens
Source: Harmonizome dataset LINCS L1000 CMAP CRISPR Knockout Consensus Signatures
Set type: gene perturbation
Association: gene-gene associations by differential expression of gene A following perturbation of gene B
Measurement: gene expression by L1000 assay

Increased expression (250):
ISG15, MX1, IFIT1, EPHB2, IFI6, GNAS, IFI27, CLDN3, HSPA1A, CXCL14, CCN2, MAP7, CCNA2, SMAD7, IFI44L, DNAJC12, TNFRSF10B, DACH1, HERC6, OAS3, ELK3, ZNF91, OAS1, ADGRF5, TGFBI,
GEM, SFRP4, MGLL, IRF7, GOLGA8H, GATA3, QPRT, HERC5, SCGB2A2, DEGS1, ESR1, CHMP6, LIPG, TFPI2, ZNF185, AMOTL2, STK10, MGP, COMP, HSPB8, SCUBE2, TSC22D2, MAST4, IL6R, EPCAM,
ANKRD11, DYNLL1, TENT5A, SLC2A6, RIGI, GLS, MYO6, RSAD2, CYFIP2, TTC39A, SIX1, DAAM1, GPRC5A, ABAT, INHBA, COL16A1, COL14A1, MXD4, THBS4, SC5D, IFI44, SYNE1, SYNJ2, ARMCX3, TBX3,
LIMCH1, CYTL1, MID1, MX2, PGAM1, GADD45A, PXDC1, RGS5, RRAGC, CHD9, CAPN3, SCGB1D2, SPATA20, ASS1, LSM5, RBPMS, S100A11, SLC35F2, STK26, HMOX1, ENPP1, ZMAT3, LAMA5, MICAL1, ATP9A,
TCIM, BAZ2B, ARMCX6, LRRFIP1, PARP12, SMURF2, CRYAB, JMJD1C, QPCT, CST6, CDC20, NOTCH1, BANP, FBXO2, IFIT3, MIR22HG, EVA1B, APOD, ECM1, FHOD1, SPINK2, PLAAT3, CDKN1A, GPER1, SQSTM1,
ABCB1, MBL2, SEMA3B, PMEPA1, RABEP2, ATP5F1E, SCG5, FBXW12, SP100, TIMP3, LGALS3BP, RGS3, PROCR, CLDN4, BIN1, DUSP5, SLC19A2, DUSP4, ELOVL1, SKIC2, DNAJB2, E2F2, ATP6V0E1, MYLK, ATP1B3,
CUX1, TBL1X, ERG, CLCN7, NKX2-1, SPOCK1, KLK6, AHR, C2CD2, USP47, FILIP1L, CEACAM6, GALNT11, GDF15, TMEM87A, NOTCH2NLA, ZNF160, ELN, ABCG1, HIP1R, HOMER3, FOSB, AREG, RYBP, ABCA3,
GOLGA8A, LDOC1, CDR2L, KDM6B, PPP1R14B, TAC1, GNG5, POLG2, DAPK3, TSPAN13, FHL2, LAMC2, RRAGD, ICAM2, KCNE4, FAM50A, ZGPAT, ADGRG2, CTSA, RBM26, ADRM1, BRD4, CDA, TRIO, ENAH,
KLHDC4, MFAP2, INPP4B, ALCAM, VEGFA, ACOT9, PXDN, MPRIP, GNA11, ZMPSTE24, MALL, AP5Z1, PLXND1, TXLNA, DPEP1, AMIGO2, RBM47, PDLIM5, TACC2, NECTIN2, IGLL1, CRABP2, SFN, ITSN2, CRK,
AKIRIN1, PCP4, NPC1, CXCL1, LYPD1, ATP8B1, HAUS2, COL2A1, SMTN, EIF5B, CDH11, CGA, MYH3, DKFZP586I1420, NEFH, CCND3, HSD17B12, ATP13A1, BAZ1A, PDPK1, ZW10, SLC52A2, IL11, LMNA, GTF2IRD1

Decreased expression (249):
GLUL, CA2, CSRP3, SLC16A1, LTF, CHI3L1, TUBB2A, ALDH1A1, F3, CD40, NTS, GABRP, DEPP1, GATM, PTPRZ1, CSTA, ANXA1, GSTA1, S100A8, RGCC, ANXA10, SNCA, CP, AK4, GJA1,
CHN1, NRN1, WNT5A, SDC2, SLC6A8, CHEK2, ANG, TAGLN2, GOLT1B, STOM, HILPDA, PSIP1, DPYD, ADAM28, DPYSL3, FABP7, RARRES1, IVNS1ABP, HPGD, CCNB1, DRC9, EIF5A, CFI, KRT5, BEX1,
TM4SF4, SLC4A4, NELL2, MUC5AC, GYPC, MSMB, CDK14, DHRS3, INSIG1, ATAD2, NDP, CANX, MME, STEAP1, VSIG4, S100A9, ACAT2, PPP1R3C, CSF2RB, MAPK1, HACD3, EXOC5, SCD, HSD11B1, TFRC,
DNAJA3, ASNS, MAOB, ADH5, ARNT2, NCK1, LGALS4, TSPAN8, DAZAP2, TPM2, SRSF1, SNX10, F5, ADH1C, GAPDH, CFH, PRKAR2B, CD59, SOD2, UAP1, ARPP19, KCNJ2, NHERF1, AKR1B10, RPIA,
PSAT1, RSL24D1, ZNF395, CA9, MS4A4A, SERPINA1, FXYD3, LY96, RBM34, CYP3A5, NUP37, FGR, CNOT8, TMOD3, PI3, COL1A2, RNF14, DCXR, PBX1, DDX11, EIF2S3, ETHE1, CHI3L2, NPL, KIFAP3,
CLDN10, GPM6A, TFDP1, CYFIP1, ITIH2, IDO1, C1R, OIP5, GPM6B, UGP2, ADM, CYP2C18, LMAN1, POLE2, ALDH5A1, HCRT, B3GNT2, IGFBP2, SLC7A7, GBA1LP, AQP9, CETN2, SERPINA3, MMP12, LCP1,
TOMM22, NUDT21, EFEMP1, RPS5, GASK1B, APOL2, CDO1, SPINK1, LYZ, NMD3, IDE, ALB, GTF2I, SLC39A14, EIF3D, MNDA, KRT13, SERPING1, PEX11A, DYNC1I1, STON1, EPAS1, TMEM158, AP1S2, RALB,
ERCC4, FOXG1, RPRD1A, SCAMP1, PLA2G4A, RTN1, KIF20A, IDH3A, MRPS27, SUCLG2, EHF, TMSB15A, HIPK3, HNMT, F12, GLUD2, CXCL10, KRT19, DUT, CYBB, SSBP2, GPI, SYNE2, AZIN1, CLDND1,
NEK2, TLR1, ALDH3A1, ANKRD46, TAF9B, BMAL2, CASP2, SSR1, IL15, STOML2, POT1, PDE4B, RHOA, GAS1, BLVRB, CAV2, CHRM3, PEX2, ALDOC, FGFR3, DIRAS3, SCARB2, PPP3CB, PSMB9, NDUFB5,
GCLC, CFHR2, MDFIC, TNFAIP6, DCTN4, SLC1A3, CNN3, ALDOB, PEA15, LEPR, ID1, PSMC3, VNN1, MSMO1, ABI2, GUCY2C, GKN1, ADCY2, GNA13, PLEKHF2, IL1R2, KCNN4, C1RL, EDEM3

Gene set: SETD7
SET domain containing (lysine methyltransferase) 7.  (NCBI Entrez Gene Database, 80854)
Link: https://ncbi.nlm.nih.gov/gene/80854
